# PSH-008

Organism: Homo sapiens
Source: Enrichr library LINCS L1000 Chem Pert Consensus Sigs
Set type: genes differentially expressed after treatment with a drug or compound
Resource: https://maayanlab.cloud/sigcom-lincs/#/Download

Up-regulated or higher (248):
AAMDC, ABCC3, ACADVL, ACP6, ACTB, ADAM10, ADAM28, ADCY3, ADD3, ADH1C, ADM, ADRB2, AGT, AHNAK2, AK4, ALCAM, ALDOA, ALG8, ANO10, ANXA1, ANXA3, AOC1, APOLD1, AREG, ARG1,
AUTS2, AZGP1, BASP1, BHLHE40, BHLHE41, BIN1, BLVRB, BNIP3L, BST2, CA2, CASP1, CASP7, CCND1, CD74, CD81, CDA, CDC20, CDK5RAP3, CEACAM8, CEBPB, CFB, CLC, CLIC5, CLIP2, CLNS1A,
CLTB, COL18A1, COL5A1, CPA3, CPD, CPSF1, CRISPLD2, CST3, CTSZ, CX3CR1, CXCL14, CYBRD1, CYP2J2, DACH1, DDIT4, DEFB1, DLGAP4, DYNC1I2, ECM1, EMP1, EMP3, ENPP4, EPHB2, EREG, ERO1A,
ETS2, EVI2A, F2R, F3, FADS2, FAM107A, FASN, FOSL2, FSTL1, G0S2, GALNT6, GATM, GBP1, GCA, GGH, GLIPR1, GOLIM4, GPAA1, GPRC5B, GPX1, GPX3, GRAMD2B, HIP1, HLX, HNMT,
HP, HSD11B1, HSPA13, HTRA1, ID1, ID4, IFRD2, IGFBP4, IGFBP6, IGSF6, IKZF1, IL18, IL7R, IMPA2, JCHAIN, KHDRBS3, KLF9, KLHL2, KLK11, KRT23, KRT8, LCN2, LPAR1, LRIG1, LRRC17,
LST1, LTF, MAFF, MARCKS, MCF2L, MCTP1, MGAM, MGLL, MMD, MMP10, MMP3, MRPS16, MSRB2, NAV2, NBL1, NDN, NEBL, NEFH, NPC2, NPDC1, NR2F1, OLFM4, PAK1, PBX1, PCK1,
PCYOX1, PDGFD, PDK4, PDZD2, PDZD8, PEA15, PER2, PER3, PFKFB3, PFKL, PFKP, PHGDH, PHLDA1, PHYH, PILRB, PKM, PLAGL1, PLAT, PLAUR, PLIN1, PLIN2, PLOD2, PLPP3, PMVK, PNMA2,
PRR5L, PSTPIP2, PTGES, PTX3, QDPR, RBM34, RCAN2, RCN1, RELB, RGL1, RHOB, RHOBTB3, RNF167, RPIA, RTN3, RUNX1, S100A12, S100A2, SAMSN1, SCD, SCG5, SEC14L2, SEL1L3, SELENOP, SERPINB2,
SERPINE2, SIRT3, SLC22A4, SLC26A2, SLC26A3, SLC3A1, SLC4A4, SLC7A1, SLC7A11, SLC7A8, SLPI, SORBS1, SORD, SORT1, SOWAHC, SPARC, SPRED2, SPRY2, SRC, STC2, SYNJ2, TCEAL9, TECR, THBS1, THY1,
TIMP3, TIMP4, TLR4, TMEM184B, TNC, TNFAIP2, TNFAIP6, TNNT1, TNS3, TPBG, TPM4, TRIP6, TSPO, TXNDC9, UAP1, UGT2B28, VPS37B, WIPF1, YTHDF1, ZBTB38, ZEB2, ZFP36L1, ZIC1

Down-regulated or lower (243):
ABCA3, ACTG2, ADCY9, ADGRF5, ADGRG6, AGR2, AIDA, AMIGO2, AP5M1, APOD, ARHGAP29, ARPP19, ASF1A, ASS1, ASXL2, ATP5MG, ATXN1, BCL11A, BPIFA1, BZW2, CAPN2, CD200, CD2AP, CD55, CDKN2C,
CDR2, CELF1, CENPE, CERS2, CFAP20, CHRDL1, CIAO3, CIAPIN1, CKAP2, CKS2, CNDP2, CNIH1, CNOT4, COBL, COL2A1, CREBBP, CTSE, CYB5A, CYCS, CYP1A1, CYP4B1, DCLK1, DCP2, DENND1B, DLK1,
DMD, DNAJA3, E2F2, EDEM1, EGFL6, ELF5, ELOVL2, ELOVL4, ENPP1, EXT1, FABP6, FAF1, FBXL12, FDX1, FGFR2, FGG, GALNT11, GATA6, GDF15, GLRX3, GLS2, GNPTAB, GREB1, GSDMB, GSPT1,
GTSE1, GULP1, HAPLN1, HLA-DOB, HMBOX1, HOMER1, HOPX, HOXC6, HPS5, HS3ST3A1, HSD17B2, HSPA1A, HSPA8, HSPE1, HSPH1, IFI27, IGSF3, IL17RB, IPO13, ISCU, ISG15, ISG20, JAK2, KANSL2, KCNS3,
KDM6A, KIF23, KLHL21, KMO, KRT19, LONP2, LPCAT1, LPP, LSM5, LYZ, MAGEA1, MAGEA12, MAGEA3, MAGEA6, MAGEB2, MAOA, MARCO, ME2, MED23, MGP, MID1, MRPL18, MSMB, MSRB1, MTUS1,
MUC4, MX1, MYO1B, NBEA, NCALD, NCAPD3, NEDD9, NFATC3, NGDN, NOTCH2NLA, NPIPB3, NTAN1, NUP153, NVL, ODC1, OPN3, ORC6, OSR2, OVGP1, P3H2, PAPSS2, PCP4, PDE10A, PERP, PFDN4,
PHIP, PHTF2, PIAS1, PKIA, PLA1A, PLCL1, PLEKHB2, PLS3, PLXNA1, POLR1B, PPIB, PPL, PRP4K, PRPH, PUDP, RAB25, RAB29, RAMP1, RBM5, RELN, REPS1, REV3L, RGS17, RRAS2, RRM2,
RTCA, RUFY2, RWDD1, SCAF4, SCGB1A1, SEC24B, SERPINA5, SF3B5, SFTPA2, SFTPB, SFTPC, SFTPD, SGK1, SHROOM2, SIDT2, SLC24A3, SLC25A5, SLC6A14, SMS, SMYD2, SNAP23, SNRNP25, SOHLH2, SPIB, SPON2,
SRGN, STAR, STEAP1B, SUV39H1, TAP1, TCP1, TDRD12, TES, TESC, TESK1, TEX10, TFRC, THSD7A, TMEM123, TMEM131L, TMEM87A, TNF, TNFRSF21, TOB1, TPTE, TRIM14, TRPV2, TSPAN7, TTF2, TUSC3,
TWF1, TXNIP, UBB, UQCRC2, USP13, USP15, VPS13A, WDR26, WIF1, WNK1, WSB2, XPO7, ZC3HAV1, ZNF304, ZNF544, ZNF551, ZNF586, ZNF83
